LJP005 HT29 24H-radicicol-10
Homo sapiens, Enrichr library LINCS L1000 Chem Pert

Set type: genes differentially expressed after treatment with a drug or compound
Resource: https://clue.io/

Up-regulated or higher (72):
ABCB6, ABCG2, ABHD4, ADGRG2, AKR1B10, AKR1C1, AKR1C2, AKR1C3, BAG2, BAG3, BEX1, CAV1, CD163, CES1, CHI3L1, CHRDL1, CHST1, CLDN10, CLU, CTSL, CYP1B1, DEFB1, EEF1A2, EPHX1, FN1,
FOSL1, G6PD, GABARAPL1, GABRE, GALNT12, GCLM, GDF15, GJA1, GLRX, GPNMB, GPRC5B, H1-2, HMOX1, HSPB8, HSPH1, IFI44L, KYNU, LAMP3, LBH, LY96, MAP1B, MID1, MVP, MX1, MYOF,
NELL2, NIBAN1, NQO1, NRIP1, NUCB2, PCOLCE2, PGD, PRSS23, QPRT, RGCC, SFTPB, SLC7A11, SLPI, SULT1A1, TACC2, TENT5A, TGFBI, TIMP1, TTC39A, TUBB2A, UCHL1, UGDH

Down-regulated or lower (35):
- CDK1 (cyclin dependent kinase 1)
- FEZ1 (fasciculation and elongation protein zeta 1)
- TKTL1 (transketolase like 1)
- TOP2A (DNA topoisomerase II alpha)
- VCAM1 (vascular cell adhesion molecule 1)
- PDGFRA (platelet derived growth factor receptor alpha)
- NOTCH2 (notch receptor 2)
- F12 (coagulation factor XII)
- CDH11 (cadherin 11)
- CEMIP (cell migration inducing hyaluronidase 1)
- LOXL1 (lysyl oxidase like 1)
- DEPTOR (DEP domain containing MTOR interacting protein)
- CXCL9 (C-X-C motif chemokine ligand 9)
- PEG10 (paternally expressed 10)
- PALLD (palladin, cytoskeletal associated protein)
- CCNE2 (cyclin E2)
- MCM6 (minichromosome maintenance complex component 6)
- PCLAF (PCNA clamp associated factor)
- INHBA (inhibin subunit beta A)
- EXOSC4 (exosome component 4)
- PTGS2 (prostaglandin-endoperoxide synthase 2)
- AREG (amphiregulin)
- HMGB2 (high mobility group box 2)
- CCND2 (cyclin D2)
- KCTD12 (potassium channel tetramerization domain containing 12)
- CXCL12 (C-X-C motif chemokine ligand 12)
- ENC1 (ectodermal-neural cortex 1)
- RRM2 (ribonucleotide reductase regulatory subunit M2)
- FIS1 (fission, mitochondrial 1)
- PLAT (plasminogen activator, tissue type)
- NREP (neuronal regeneration related protein)
- UBE2E3 (ubiquitin conjugating enzyme E2 E3)
- MYLK (myosin light chain kinase)
- TLE4 (TLE family member 4, transcriptional corepressor)
- EFNB2 (ephrin B2)
